Organism: Homo sapiens
Source: Harmonizome dataset NIBR DRUG-seq U2OS MoA Box Gene Expression Profiles
Set type: drug perturbation
Association: gene-drug perturbation associations by differential expression of gene following drug perturbation
Measurement: gene expression by RNA-seq

Increased expression (700):
RPLP1, TMEM119, TMSB10, RPS21, RPLP2, RPL12, GPBAR1, RPS19, RPLP0, RPS11, MYL12B, RPS12, RPL27A, NME1-NME2, ELOB, PFN1, TAGLN, MYCT1, GNAS, OAZ1, TIMP1, RPS20, RPS2, SERF2, FAU,
TMA7, RPL35, RPL38, EGR4, UBA52, MZT2B, PPP1R14B, RPS29, RPS10, RPL37, RPL27, SH3BGRL3, COX8A, S100A10, RPSA, PMEPA1, UQCRQ, S100A6, NBEAL1, C19orf33, OST4, CHCHD2, CD63, RPS17, PSMD2,
TUBA1B, COTL1, YBX1, RPS27A, RPL32, FTL, COX6A1, RPL36, FTH1, GSTP1, COX6B1, RPL18A, RPL8, SELENOW, RPS28, MT2A, RPS15, RPL9, RPL19, UBL5, S100A2, LCE1C, RPL22, RSL24D1, PRDX1,
GPX4, GAPDH, GCNA, MZT2A, RPS24, ATOX1, RPS5, MAP2K3, POLR2L, CXCL8, GUK1, CST3, RPL30, SLC25A39, RHOA, ATP5MF, MYL9, HLA-B, PPDPF, FKBP1A, CYB5R3, GPX1, NDUFB2, HCFC1R1, RNASEH2A,
IRAK1, COX4I1, APRT, ARHGAP30, CYP4F3, PFDN5, PGK1, P4HB, RPL28, POTEF, NENF, RPS13, CAPNS1, XAGE1A, ATP5MG, ATP5F1E, ENO1, UQCRH, BTN3A3, PAGE2B, TSPO, ARC, TAF10, FHL2, SSR4,
ANXA2, CDC42, TRMT112, NPC2, RPS27, DRAP1, RPS16, SELENOH, PPIB, YBX3, AREG, RPS23, COX6C, TAGLN2, RPS18, NDUFB9, LY6E, ESM1, MYDGF, RPS3A, RPS4X, TPI1, ARPC1B, PDIA6, ROMO1,
TMED9, COX7A2, LHX3, OCIAD2, CD59, PARD6G, PRDX5, RPS3, S100A11, KRT81, HSPA2, CTSB, PHPT1, PSMB1, DBI, SRP14, UQCR10, BCL2L1, UQCR11, SELPLG, ZNF571, TMEM147, EPHA2, GADD45B, TLE5,
RPL26, TYMS, RPL41, LGALS1, MDK, LSM4, CD81, RRAD, RPS6, BUD23, MAFF, BCL7C, TENM4, RBM4, TXNL4A, CD79A, RANBP1, RPL37A, NUTF2, MUC2, MTCH1, TMBIM6, SDCBP2, RPS25, FLNA,
PSMB4, AP2M1, FOS, CDC37, NDUFB11, ZNF420, MGST3, ANXA5, KRTAP2-3, RPL31, ARPC2, RPL39, ARL9, RPL35A, NDUFS6, BLOC1S1, PHLDA2, NDUFA11, NDUFAF8, CD151, HBA1, RAB5C, KRT6A, CSNK2B, QSOX1,
IRF2BP2, BCL10, TNFAIP3, VIM, SPARC, TOMM5, XRCC6, IER2, DEF8, DDTL, PRR9, CSDE1, DNPEP, COX5A, ATP5PF, RPL36A-HNRNPH2, COXFA4, SF3B6, PSMB3, CDPF1, NDUFA3, IER3, TFDP1, BEST1, TMEM106C,
DDOST, NEDD8, HMGA1, SNU13, TBCB, TMEM219, TOMM7, NDUFS5, SFTPA2, TADA3, TMSB4X, SDC4, VWCE, SMDT1, COX7C, MDH2, VGF, ZNF543, RPL4, AK2, OVGP1, TMED10, RPL3, EEF1D, CCL3,
ID1, ZFP82, MRPL33, TMED3, HINT1, FXYD5, DUSP2, RPL10A, PRELID1, MSMO1, LOC112694756, OSER1, RPL13A, SERTAD1, LARP6, SNRPC, NME1, BIRC5, ZNHIT1, HNRNPC, SOD1, PLAUR, RBM15, CIAO2B, LIMK2,
RNF114, PXDN, AEN, RPL5, B2M, SELENOM, TGM2, HLA-C, PIGT, POLR1D, LDHB, PRDX4, POLR2I, MBIP, COA8, EGR1, CD274, SAP30BP, LMAN2, GADD45A, C5orf46, NDUFB8, CTTN, TPM2, EIF3C,
ACTA2, PEA15, EFNB1, ZNF773, PTMS, S100A9, SEC61B, CSTB, CSRNP1, CLU, YKT6, MCL1, FRG2, PPP2R1A, CALM3, PPP1R15A, SNX5, EIF2B2, LAMP1, PDLIM4, CHST7, BANF1, ELOC, PER2, EIF3K,
PABPC1, SERPINE1, COMT, COPS9, TXNDC5, ATP5F1B, NT5DC2, ZNF90, NDUFA2, COL4A2, RPN1, AHCY, FAT3, C12orf75, HBA2, ARL8A, TUSC2, ATP5ME, DCDC2C, SEC61A1, YWHAB, BRK1, NME4, MYL6, RNF39,
EEF2, TXN2, RPS8, CAPZB, CFH, FSTL1, NDUFA13, CIB2, PARK7, SNF8, CD99, ITGB5, ARRDC4, NFKB1, NOL4, ZFAND3, ZFP36L1, MED10, COX5B, STMP1, EIF4G2, PSMA7, GABARAP, NDUFA7, DMKN,
GLTP, GNAI2, UBOX5, ARPC4-TTLL3, DGUOK, CELF1, PRDX2, PMAIP1, UQCRFS1, GPAA1, TK1, BCAP31, MYL6B, RNASEK, TXNDC17, CCNT2, EMC10, YTHDF2, CXCL3, PTPRR, CTSC, FOSB, EIF3L, ADRM1, BSG,
KCNN4, RPL34, SH3BP4, HRNR, SNRPD2, SLC2A4RG, PEBP1, COX7A2L, RPS9, IFITM3, EEF1B2, POLR2F, SLC38A1, ARPP19, DCXR, CRCP, RAN, SUMO2, ATP5MC3, HSBP1, PPT1, RBM3, NR4A1, MLEC, COL28A1,
LSM5, RNASE1, TMED4, TIMM17A, GNPDA1, ZMAT3, CNPY2, AKR1B1, SEMA7A, ELL, FBXW7, CAVIN1, PLEC, APLP2, KIFC3, ZFP30, EIF5AL1, YRDC, RPL23A, CRTAP, RPL22L1, ARPC1A, PCBD1, PRRG1, FLII,
PPIA, PIM3, FOSL1, LAMB3, COMMD6, ZDHHC2, KLHL21, WDR1, PROSER2, IER3IP1, ATRAID, APOE, CSAG3, MINDY1, BEX2, MYL12A, MATN4, RFLNB, BZW1, ZFP36, CUTA, NDUFB4, MYT1, CYP4F2, ZNF582,
CCL20, BLCAP, ATP6V0C, MPRIP, RAB7A, RNF7, CAP1, EVA1A, LINC02762, YTHDF1, HLA-A, SEMA4A, CALR, MGAT4B, RNF4, PEPD, VOPP1, TMEM225B, PCSK7, C1QL1, CHIC2, CCL4, PPP4C, PTPRF, COLEC12,
MAP1LC3B, PRKAB1, TM2D3, MIMS1, GNG12, ATP5MC1, ZNF778, TMED2, METRN, C8orf33, DUSP14, PTPRK, WDR20, MAP1LC3B2, NECTIN4, TSTD1, ZNF697, LCE1B, ERP29, PXMP2, ADAMTS6, BHLHE40, SNRPF, SHC1, PCDH7,
ETFA, NDUFB7, NRIP1, MFSD2B, PABPC4, ADIPOR1, HEXA, HYOU1, NDUFB1, ZBTB17, ZSCAN25, IFI27L2, BOLA3, CCL3L1, PSMB2, CCND2, NDUFAB1, PKM, ANAPC11, KRTAP19-5, MDH1, PANX1, ASB7, VAT1, CYB5A,
SAR1A, COLGALT1, PSMC4, NELFCD, TRIB1, RHOC, FNIP1, GDF9, NDUFC2, RTN4, SLC75A1, ITPRIP, EIF3I, CD68, SKP1, TRAPPC1, EBNA1BP2, TMEM54, SSR2, C3orf52, OSTC, SUSD6, MEX3B, RIOK3, LAPTM4B,
GM2A, ZNF266, ERGIC3, IL32, MEF2D, POLR2E, PI3, FEM1C, NR1D1, FN1, ZNF219, ATG12, RNLS, ZNF426, CDK2AP1, EPN1, KLF6, PSPN, TMED5, ZNF530, KDM5B, DUSP11, TGFB1, UFD1, PLOD2,
PSME2, UBE2D4, SPOCD1, C1orf162, PCSK1N, UBE2L3, RBP4, RPL21, GRPEL1, ATP6V0E1, UFM1, HRAS, PSMD7, HDLBP, RPL29, KISS1, MAPK10, POTEJ, GLIPR1, MCUB, GUCA1B, NDUFA1, MAGEA3, GRHL1, RTL8C,
PPP3CA, TOGARAM2, MRPL13, ZNF354C, SELENOS, RBP1, RPL26L1, IGFBP6, TMED7, TM7SF3, CHMP2A, SLC39A1, PLP2, TMEM14C, MICA, RAB1A, NDUFB6, ZNF121, TSPAN4, MAFK, BIN3, IFITM2, SETX, RPN2, VSTM1,
PPP2CB, RAD51C, CHAMP1, NHP2, EDARADD, SLC22A1, NTNG2, PDIA3, PAFAH1B2, IL17B, SERPINE2, IGFBP7, VPS37B, RAB1B, SYCE1L, COL4A1, GGH, TRAPPC2L, MSN, ZNF202, CCDC159, CGN, MIDN, YWHAE, SCAF1

Decreased expression (1345):
DHRS2, TUBB4B, JPT1, MARCKSL1, TUBA1C, MEPCE, FADD, HSPA8, UBE2C, MTFP1, THAP7, RRM2, YDJC, JOSD1, BCAR1, PLEKHJ1, MRPL36, UQCC3, SPPL2A, CDC20, SRI, KIF2C, MRPL14, TRAPPC3, R3HCC1,
SRSF3, NUDT2, CHMP7, CYBC1, PPP1CC, MT1E, TMEM223, SSNA1, DNAJB1, DENR, MELK, CHD4, TBC1D22A, INO80E, C19orf81, MLF2, DTYMK, TUBB2B, MSRB1, VDAC2, CCNQ, MRPL17, AURKB, SMG9, SMARCB1,
TACC3, HMBS, APEX1, TRIM56, UBE2I, ASF1B, ACOD1, CDT1, ZCCHC24, MAF1, PLCXD1, CARHSP1, PSRC1, PQBP1, SAP130, TUBB, BMP4, LRRC14, CBX2, MCM3, CCDC102A, PARP2, CTDSPL, C14orf119, RAB34,
PPP1R9B, RPUSD3, FDX2, PDXK, COQ9, RTN4R, DNAJA1, PPM1G, RHNO1, PAF1, RRP36, ARHGEF39, UBTF, ANP32B, MRPL57, SLC52A2, NNMT, MVK, PNMA6A, XPO1, CHAC1, TRIM16, FZD2, CCDC107, NAGK,
SERPINH1, SMIM12, UBC, NPLOC4, SPSB2, SYNPO, CSK, FBXO9, XRCC1, EDN2, MRPS26, TMEM222, RFC2, POLA2, SAMM50, SLC12A7, DLGAP4, DLGAP5, NME6, PTRH2, CCNB2, PSMG4, MCM6, DDX17, PIMREG,
DYNLL2, PLEKHO1, AURKA, CLDN4, NDUFS2, GPANK1, CALM2, AURKAIP1, CENPB, KRT80, NTMT1, THAP11, MRPS18B, MAGEF1, KIFC1, BOK, SAC3D1, TMEM214, PPP1R11, METRNL, GUCD1, ISG20L2, TAF11, ARMC7, PTMA,
FANCE, MRPS18A, MKI67, LSM2, UBXN1, IRS1, GTF3C5, KEAP1, HEXIM1, MCM7, FKBP4, GSK3A, SYTL1, HSPA1A, INTS14, CDCA3, SMIM29, NOP53, RABIF, TEDC2, ZFPL1, MRPS34, CYB561D2, KRI1, ZNF32,
TOP2A, CYREN, NUDT22, RAB10, ETF1, DNAJC9, LBHD1, LSM14B, TEDC1, DENND5A, STK11IP, LSM10, SLC10A3, EIF1, MED6, DIPK1B, SPATA33, STARD7, EXOSC6, TMEM203, CSNK1D, DYNLL1, MRPL12, COG4, GNG5,
ALKBH6, PIP4P1, RCC1, SQSTM1, MYEOV, RANGAP1, RFNG, RANBP3, CENPM, CDK2AP2, TPM1, RING1, TSEN54, GSDMD, DDAH2, DNAJC7, ZFYVE19, SWI5, MRPS6, MRTO4, CBR1, CCNA2, PYCR3, CDIP1, ITM2C,
STRADA, DDIT4, KCTD2, HJURP, AP5B1, MCRS1, PPP1R13L, STX5, CDR2L, HNRNPD, CTDSP1, TARBP2, MPST, ANKS3, PREB, ENDOV, NASP, DHCR24, GTF3C2, PIAS3, POLE, C15orf61, DMWD, NACC2, WBP1L,
RRP1B, RPP25L, VRK3, RPS19BP1, NCAPD2, SCO2, SLC38A2, DNAJB2, DVL1, CHMP6, TXNL4B, CCDC9B, NFYC, CDC6, CDC16, TMEM37, LRRC20, SDF2L1, GPATCH4, SIPA1, FTSJ3, RASSF7, MTFR1L, SKA1, JMJD4,
KIF5B, THEM6, RSAD1, HNRNPUL2, GET4, MYPOP, HNRNPAB, TBC1D25, SIPA1L1, HIRIP3, SRSF7, SUV39H1, POLR1B, PLK1, MRTFA, ACTR5, DCTPP1, TGFB1I1, KANK2, AHSA1, NELFB, C6orf136, UQCC2, ANKRD13D, TNRC18,
CIAO1, EFNA4, SLC35A4, TGFBI, TPGS1, PIF1, PPID, CANT1, PRAME, MAGEA1, CDCA8, SSC4D, MRPS9, ZNRF1, DRC4, EXOSC2, PKMYT1, TRIP10, AXIN1, RXRB, RRP7A, PES1, NCBP1, RFXANK, CCNF,
ARID5A, MPZL1, RP9, NSUN5, NCKIPSD, MUC12, SAFB, HERPUD1, RNF26, RNF41, UBE2Z, AGPAT2, WDR18, CKAP5, PAQR4, ESPL1, EIF2B4, MRPL20, ID3, LCMT1, SLC1A5, MEX3A, LUC7L, CDC34, ARHGEF11,
DTNBP1, UBE2T, EEF1AKMT4, BRD2, RNF220, TRMT2A, ELOVL1, BAIAP2, MED22, SREBF1, ELOVL5, ISCA1, SOX12, KNSTRN, NTHL1, MAPK14, MRPL58, CTDP1, WDR33, ATF4, METTL1, ARL4C, THOC6, CSNK2A2, LEMD2,
HNRNPA1, RNF34, OPA3, NOSIP, NFATC2IP, FAAP100, PITPNB, AIMP2, MRPL54, UTP18, MRPL45, IL18, TARDBP, TUBA4A, CCDC137, LDHA, LZTS2, ELP5, MED29, A1BG, CLN6, HIF1AN, LDB2, DSN1, SDHAF1,
N4BP1, NR1H2, PPIL2, MKNK2, CCHCR1, BRD3OS, PNMA1, KLHDC8B, L3MBTL2, CHST12, SDR39U1, USP25, HAGHL, ACKR3, GTF3C1, VPS25, APEX2, CDC42SE1, ATXN7L3B, SRXN1, COMMD5, RPUSD1, SERP1, AATF, MUS81,
NR2C2AP, RAB35, CXXC5, TRAIP, RBM23, GEMIN7, NR2F6, SELENOO, ADORA1, METTL4, PITX1, EIF6, CCDC24, NCOA5, CERK, BRICD5, MAP2K5, SPEG, DOK1, HNRNPDL, MAVS, NCOA3, EHD2, JAGN1, PPP1R8,
TNFRSF1A, RNF138, INTS5, ISCA2, MOGS, OVCA2, KAT5, PACSIN3, HSD17B4, TRPC4AP, ACOT2, SPINDOC, FOXS1, GPN1, TOP3B, MVD, KRT18, CHST10, ZWINT, TTPAL, TULP3, RIPK1, PMPCA, PKNOX1, BCKDK,
MAP3K11, SNAPC2, SMC4, OXLD1, GPR108, MRGBP, NUBP2, GNA12, PSME3, DHX30, PCIF1, RPL10L, SUPT20H, STEAP3, RNPS1, PDLIM7, SF3B3, CCS, CDCA2, GLI2, GEMIN4, TNRC6B, KRT75, LSM6, MRPS11,
GTPBP3, USP22, IMPDH1, TMED1, TMUB2, HYAL2, NUP214, CSDC2, FDXR, DCBLD2, SIN3A, FAM53C, TTF2, ENTR1, MRPS5, MYO9B, UNC13D, NPPC, SNRPB, ANKRD52, NOL12, LMCD1, ARHGEF40, SEC14L1, FAAP24,
PRRC2A, VPS26B, SMAD6, ARVCF, CNPPD1, TMEM177, POLR1A, BRD3, MPHOSPH6, MCM4, SNRPA, PHETA2, CATSPER1, GNB1L, NDRG1, TANK, ANKRD40, SLC29A1, CDC25C, BUB1B, DMAC2, DNAJC5, DYNC1LI1, MPHOSPH9, DPH5,
PELP1, RPP21, CCT8, FADS2, SCAND1, EIF2S2, MMS19, ARMC6, TIMM23, PKIG, GINS2, RIOX1, RAD51, TMEM97, PTCD3, VANGL1, SYT17, CLPTM1L, REPS1, LASP1, TBL3, WRAP53, POLR3D, SETD1A, HEXD,
CDKN3, RPUSD2, CLTA, KPNA2, COA3, UCK1, RBM8A, TPR, CXXC1, S100PBP, WWP2, UBL4A, DNMT1, ACD, MIOS, SLC1A4, CNOT1, HMCES, VPS72, PEX14, GLG1, NSMCE2, FARSA, SH3D19, HMG20A,
SMAD3, PHLDB1, MXD3, REEP4, ARHGEF17, NIPSNAP2, SMAP1, TINF2, ADAR, TRRAP, TIGD5, KLHDC3, PSMG2, ATG4B, FASN, GTPBP2, DOLPP1, MRPS2, CBX4, BCS1L, PLCG1, IFT27, CCNO, NUP98, NOTCH2NLC,
RBM5, SMARCD2, TELO2, ABHD11, ZMYM3, RXRA, FANCC, SPG21, ZSCAN2, PRKCZ, RMND5B, ARFIP2, TMEM205, GMPPB, SEPTIN9, GLYCTK, APBA3, RETREG2, UBAP2L, ALDH3A2, UBB, CCDC167, DNM2, CMTR1, LMBR1,
RMND1, RECQL5, DUSP3, PPFIA1, BET1, TECPR1, XPO7, AQR, VPS35, CASTOR1, DNAJC11, YEATS2, DEK, NLRX1, IGFBP5, TAF6, PUSL1, NSD1, TUG1, FBH1, DVL2, PINX1, DDB2, PSME4, SYTL3,
MADD, HDHD5, ZNF511, GPN2, C8orf82, POC1A, DGCR2, RHBDD3, OTULIN, CDK11A, IBA57, IFT46, UBE4B, UNC119, PRPF4, PCNX4, ZDHHC12, SRGAP2, CSE1L, PMM1, HOXC11, JUND, ZMYND19, PPP2R5D, POP7,
NAT14, OGDH, MAST3, TENT5B, ANP32A, UBE2V2, BDH1, E4F1, DNAJC1, NKIRAS2, HSPA14, NPRL2, CDC25A, DCAF16, MAD2L2, SOX4, CENPF, SAFB2, AHNAK2, SH3BP5, RTL10, CNOT11, THOP1, BET1L, ECI1,
AFG3L2, PRR14, KATNB1, POGK, ATG2A, STX4, BAD, SIX5, FAM193B, SMAGP, PPOX, RCAN3, ASPHD2, TACC1, HPS4, UBAP2, SNX21, ZNF581, ATRIP, SS18, TAB1, RNF216, NCAPH, CHAF1A, TUBA3C,
ZCCHC17, GRWD1, C1orf216, ZBTB45, MRPL37, CDC25B, RBM6, CYTH1, BRF1, ERBB2, MRPL16, SET, PCNA, ACTR1A, PRR5L, ROGDI, AIFM1, ANAPC7, RAB15, DDX27, HSPBP1, PRR13, TUSC1, PRXL2C, CLSPN,
PTPN18, PATZ1, LDLRAP1, ZDHHC18, MRPS10, NPR2, LRR1, ACIN1, SLC19A1, PHF20, MPG, WIPF1, EPHB3, GALE, CCNB1, CEP85, TCF15, SNRPG, PMF1-BGLAP, KAT8, SNX8, C5orf24, SALL2, TCF7L1, SPECC1L,
GTF2E2, MRM1, CRYBG2, PPP1R35, THAP4, PIGBOS1, C11orf71, FAM120B, MINDY4, NLE1, BAIAP2L1, IPO13, BRAT1, DDX5, IVNS1ABP, GPX8, LAMA5, TMPO, MPLKIP, C6orf62, INKA2, KCNG1, IFT22, VTA1, CENPO,
INTS9, TRIM47, PLXNA1, TOM1, BRI3BP, TBC1D10B, RITA1, APPBP2, MRPL47, CFL2, UBE2K, KLC4, WDR55, CHRAC1, HGH1, L2HGDH, RPS27L, C8orf58, RGS3, EIF2B5, BOLA1, VCP, PTDSS2, E2F4, RABEP2,
SDHAF2, RAB7B, SENP2, POMZP3, ZMPSTE24, PYGO2, PPCS, DEGS1, NAT10, GLRX, CUL4A, MKS1, NQO2, KHK, ANAPC5, MSH6, XBP1, GNPTAB, MFHAS1, DBN1, TGM1, TOE1, CC2D1A, DCAF15, KRIT1,
MPP2, MICALL2, TNS1, ZNF740, USP19, SLC27A4, ATMIN, RUNX2, MAPRE2, C1orf198, FOLR2, NT5C, SDK1, NAPRT, PPP2R1B, FOXK2, VPS45, EIF2AK2, THOC5, CBY1, KLC1, WDR82, EIF4A3, MOV10, FLYWCH2,
KLHL25, ST20-MTHFS, CDC42BPA, MAP3K4, NDST1, CDKN1B, RAB29, APH1B, DDIT3, HSDL1, ZNF395, ASCC1, RAB40C, DNLZ, HMGB2, CDC42EP1, VPS18, SPAG7, TNFRSF12A, METTL23, CACFD1, MRPL30, GNAI3, TRIM41, ANKZF1,
MCM10, POLR2A, ZNF749, UBE2J2, MTG1, SIRAL2, PHGDH, LRP6, TREX1, ZMAT5, TMEM165, KHNYN, FHOD1, GMNN, SP100, ZMIZ1, GGA3, MAPKAPK2, PRR11, MRPL40, TMEM268, CACNB3, BOD1, ARRB1, CCDC32,
CLCN7, VPS33A, ABLIM1, STAU1, PITPNA, FAM47E-STBD1, ZBED4, SMARCA5, MMP24, USP1, ZNF514, NIF3L1, SLC25A10, RAB8A, PPM1J, AP2A2, SLC2A6, ZNF768, IWS1, FAM111A, AP4M1, NCOR2, BRMS1L, SCRN2, RGS12,
NRBP1, DDX3X, OCEL1, GART, TUBG1, UBE3A, TUT1, PPP6R1, HSD17B11, OSBPL5, EMILIN2, FAM110A, ELP3, JADE1, QTGAL, CDKN2C, MICALL1, METTL17, LMO4, FLYWCH1, ARHGEF19, MOB2, WDR5, CTBP1, KDM5A,
THAP8, MTMR12, CDS2, CEP89, KIF20A, XPO5, KIF11, TOP1MT, SLC67A1, GORASP1, TRMU, MAP2K2, ELP6, PTP4A3, EEF1E1, OGFR, SMG1, CCNE1, ZKSCAN5, MAD2L1, PICK1, PKN1, REXO2, CNNM3, BUB3,
MED11, MRPL34, PCYT2, XRCC3, CCM2, IQSEC1, RBCK1, BLOC1S6, SLC2A10, CC2D1B, LMNB1, HPS6, SMCHD1, PRXL2B, OXA1L, MRPL49, SV2A, MIEN1, TNIP2, FAM20C, EXOSC7, RARG, PPIE, DLST, KLHL12,
RGS19, F12, MBLAC1, TBC1D7, ABCB7, AGO2, NSMCE4A, DIPK1A, MLLT11, FNTA, ARFGAP1, RNASE12, LAMTOR4, MEN1, LRFN3, B9D2, NUP62, RAD51D, ISOC2, BMS1, ALDH3B1, XPO6, TYSND1, SPATC1L, NEK2,
AP1M1, PGP, ALKBH2, DPEP3, HOOK2, AIFM2, GLS2, TRAPPC12, ERBIN, MAP3K12, EXOSC8, CEP164, ZNF446, CISD3, PKN3, PDE6D, TNS3, VPS37C, POGZ, PIAS1, UPP1, SMG5, DDX54, GAS2L1, STX18,
IQGAP3, POMGNT2, BAZ1B, EAPP, LRRC57, PTCD1, FBXO31, CHKA, BBS7, CDK5RAP1, PFN2, TIMM22, RBBP5, ZNF335, SLC33A2, SLC25A19, FAM50A, ZBTB35, PGRMC2, NDUFA9, FOXJ2, KIAA1671, ARHGEF7, MRPL55, JPT2,
NRDC, EEFSEC, TARS2, LRIG3, SLC39A11, HOMER3, MAFA, SMIM8, SMC5, LENG1, SHOC1, USP40, KANSL3, COG8, AP5Z1, NELFA, TRIM5, MMP14, STRBP, EGLN2, RBM10, ADCK5, PDCD10, FUBP1, ENAH,
MAP4, LDLR, HRCT1, MAGEA11, EMG1, MAP2K7, CUEDC1, SYNJ2BP, PRMT7, CBFB, PET117, SMIM20, SFMBT1, AP1M2, GDNF, RNF168, UAP1, TRIM44, FASTKD4, SDSL, NPM3, SIRT3, HENMT1, UBXN2A, PRPF6,
EIF4E2, MMAB, ACVR1B, RHOBTB1, EME1, MLXIPL, ABTB1, TNFAIP1, CEP131, TXNDC11, USP21, PCYT1A, CIAO3, TMEM39B, AKIP1, TAF6L, TMEM51, AP4E1, SLC66A1, EPC1, ATP1B1, ENDOG, POMT1, POLR2B, TTLL12,
GGA2, RIMS3, KIF7, DUS2, ADORA2A, MDP1, CTNND1, ZSWIM1, ZNF747, ZMYND8, USP13, INTS10, C3orf18, PSMD3, CDC123, COMMD7, DDX60L, FAM174C, TSG101, UBE2L6, OXSR1, PALM3, TRIB3, ROCK2, ADGRG1,
NUMA1, SLC25A28, SDR42E1, PXMP4, TEX10, TCF7L2, PPCDC, DNAJB12, NEURL1B, CEP78, HSCB, YWHAH, SERBP1, SRPK1, ARSI, TTC31, MTA3, SPOP, TIMM17B, CPT2, ZNF584, ARID1A, NAP1L4, ARMC1, TACO1,
SNN, PRKD1, MALSU1, ACSL3, SLC26A6, SUCO, CASKIN2, MAPK7, MRPS25, MCAT, TBC1D10A, NDFIP1, TTLL4, TBKBP1, MIEF2, MAGOHB, TBC1D17, ANKS1A, SPATA2L, SSBP2, GPR161, CCND3, ATP5F1A, TMEM138, PMPCB,
TANGO2, LRFN4, KDM2B, MVB12A, SLC35B4, RNF135, SART1, NUP85, CASP3, ZFP91, DIRAS1, VPS4A, TTLL10, ISY1-RAB43, EXOC3, STK39, CENPU, ABCB9, HECW1, NUAK1, PLEKHG2, TSLIG3A, UBE2E1, RGPD1, FAM3A,
PBK, HDDC3, AARD, LAMTOR1, CBX8, PSMD9, PIP5K1C, BEX4, PHF8, RNF31, NISCH, PHC2, MPV17L2, STK32C, SLC25A13, DNAJB5, CCNI, OIP5, CDC42EP5, SH3BP2, LTV1, ASPM, SACK1G, RAB5B, TANC2,
MAEA, SLC3A2, DUSP15, MCAM, RBMX, ZFP36L2, ADAMTS12, PPIL1, MT1X, FANCG, TEKT4, OGDHL, PNRC2, STIL, SNAP47, FBXL15, KIF4A, THTPA, CDK19, HMGN3

Set: AC-05-MR83_10uM
Dose=10uM, (4-Amino-2-((4-(4-methylpiperazin-1-yl)phenyl)amino)thiazol-5-yl)(2,6-difluorophenyl)methanone, CDK4 Inhibitors targeting CCND3, CDK4, CCNA1, CCNB2, CCNB3 (Novartis, 9867295)
Link: https://pubchem.ncbi.nlm.nih.gov/compound/9867295
